Gene set: Igf1 Contractility Single-Suture Craniosynostosis GSE75524 1
Species: Homo sapiens
Database: Enrichr library RNAseq Automatic GEO Signatures Human
Study: GSE75524
Set type: genes differentially expressed between conditions of a GEO RNA-seq study

Up-regulated or higher (250):
AKNA, AC004985.12, SESN3, PBXIP1, RECK, GRIP2, IFNGR1, MFAP4, TCAF1, RNF44, SYDE2, ZSCAN21, BPGM, FHL1, MEGF8, FSCN2, ZNF154, GDF7, GS1-259H13.13, EVC, ZIC4, RAB29, ASS1, SLC38A1, RP1-290F12.3,
IGSF8, HTR1D, MZF1, NFKBIL1, SOS2, JAM3, MECP2, AGAP1, FAM53B, RHOD, ULK1, CD81, NFE2L1, GPNMB, TCEA2, PRXL2C, PAPSS1, TTLL1, NAA60, ARHGEF10, TBCEL, HMCN1, DIXDC1, MBD6, TNFSF9,
VCAM1, AC013264.1, ABCD1, MOSPD2, PTPRM, PCDHB7, LSS, SLC39A10, CUL9, ITPKB, JDP2, MIF4GD, ARHGAP23, DGKI, ADAMTS10, CATSPERG, AL513122.2, DNMT3A, LTBP4, ECH1, PWWP2B, MAN2B1, RAB23, DNAH1, BORCS5,
TSPAN32, TRPA1, ATP6AP1L, LMCD1, C22orf23, FOXP2, COLGALT2, PIK3CA, PLCE1, TPPP3, GOLGA6L5P, ZNF204P, ZNF846, ADAMTS13, PLTP, ALDH2, BMP6, SYNGR1, TNNT2, SLC25A23, RARA, COL11A1, AQP3, PLCD3, SERGEF,
ZNF865, PAPPA2, NUDT18, TAS2R4, TCAF1P1, EIF4E3, ZBTB7B, ANTXR1, PALM, UQCRHL, B4GALNT3, GRN, NIBAN1, NLRX1, TENM2, STX7, JUP, EPB41, DIP2C, SH3GL1P2, TUBB2B, APP, CD70, CICP27, GDE1,
PTPN21, PLD3, FRY, RAMP1, PCNX1, TBC1D12, LRRC37A3, MSC, FSTL1, CSPG4P12, HERC2P9, PROM2, PTPN9, INSIG2, TNFSF13, CRMP1, GFOD3P, LATS2, INSYN1, SERPINI1, ANKRD6, MSMO1, PHETA1, PSAP, SLC67A2,
CARNS1, DISC1, CCDC159, SIPA1L1, PLEKHH3, PLXDC2, FBLN5, MPP7, IGDCC4, MOCOS, PIEZO2, EEIG1, ZNF219, KDM6B, MTHFR, AHNAK2, ZNF512B, TRAF1, RBMS2, RMND5B, P2RX7, ZNF334, ZNF589, CMTM3, RFX2,
SLC25A21, CYP21A2, JPH3, CFAP57, CTSF, RNF146, ZDHHC1, KRT87P, L3MBTL1, UBE2H, LRRC49, SLC29A1, PLBD2, ASPN, TSPYL4, SNHG32, DEAF1, PPP1R26, PLAG1, NPR2, DRD1, CCDC120, PALM2AKAP2, COL14A1, LTB4R2,
TSPAN3, PTP4A3, RP11-958N24.1, MKX, TTC23, PRDM11, CASKIN2, POLN, FAM228B, CACNB1, NSUN7, ZNF674, CMTM1, PLEKHA1, TREX2, ANK2, SYT8, IDH1, MTMR3, GTF2IP13, ADM2, RP11-1212A22.4, HSPB2-C11orf52, ZFP28, COL4A4,
TBC1D10C, SYNE1, RHOBTB3, SLC6A9, LAMA5, ST6GAL1, MACROD2, ARRDC1, KIDINS220, FBRSL1, DDX11L2, PKDREJ, C19orf12, TMEM8B, HEXA, TPD52L1, PSAT1, SLC38A9, CSPG4P11, PLCD1, LRRC56, GALNT16, KLHL7, FYB2, COL21A1

Down-regulated or lower (250):
GALNT3, TRMT10C, CENPN, PRPF3, CAPZB, MFAP1, NDC80, CDC5L, MRPL51, FAM114A1, ODF2, KLF12, CPOX, UPF2, MRPL3, CADPS2, GNAI3, UTP14A, METTL3, VBP1, BET1, CAV1, PCOLCE2, CENPO, TSR1,
CHST11, EPHB1, CHEK1, RPF1, CCNB1, AGMAT, RCN3, PSMA4, FKBP5, JARID2, ELOVL6, BCCIP, PRMT5, C2CD2, TUBA1B, DKC1, NRP1, RAE1, NIFK, MGST1, UQCRFS1, PTTG1, ARHGEF26, NMNAT2, LMAN1,
TOP1, AATF, TBC1D23, DBF4, SF3A3, AMPH, MAP2K4, SOCS5, NOL10, DNAJC7, NHP2, DNAJC2, HIC1, SLC38A5, PDZD11, PRP4K, NUF2, NSRP1, DOCK10, CCT2, GCSHP5, SNRPD1, SUCLG2, SRPX2, COX16,
SRSF7, IGFBP6, FRG1, RPL7L1, GTF3C6, FAM86DP, RCOR1, S1PR3, STRA6, SNRPD3, LPCAT2, RARB, CKS2, ATP5PD, ARHGAP11A, KITLG, NOP56, IL1B, TFB2M, PSMB7, TSLIG3A, FABP5P7, PDIA6, SNRPB2, KIF18A,
MRPL27, CHD1L, SNRPG, PDAP1, TFPI2, DNAJC25-GNG10, DCK, INTS6, PSMG1, GOLM1, TAF1D, GDI2, DLX2, NIN, GXYLT1, THOC2, PSMC1, CPM, PTPN12, PES1, HNRNPUL2, GTF3C3, SLC35B1, SLC17A9, TCEAL8,
MTFR1, USPL1, RIOK2, RP11-423H2.1, HAS3, CUL1, CIAO2A, SF3B4, PRPS2, PIF1, MT1E, NPTX1, MSI2, DENR, BUB3, SUCO, MEIS2, ATL2, MRPL47, FAM156A, SIM2, LDOC1, CDK2AP1, STOML2, TRIM7,
TMEM131, AURKA, PRPF4, HNRNPA3, SUSD5, ANXA10, G2E3, ISG15, SIPA1, MPDU1, SF3B2, PPAT, TICAM2, RAD51AP1, PPP2R5D, UBE2V2, MCTS1, SOAT1, RACGAP1, HAT1, KIF2C, TRIP13, KIF22, F2R, APOBEC3C,
ECT2, HPRT1, ARPC3, CARNMT1, PDSS1, CCT6A, JMJD6, SRSF1, H2AC25, RALB, CCNF, PI4K2B, GNG12, DIS3, DLX1, IFT25, MYCL, AK5, CDK15, MBD2, IL17RA, STEAP1B, FTSJ1, CHMP4A, SYNCRIP,
HAUS6, EBF2, COPZ1, EIF4E2, MAD2L1, CUL4B, EIF2B2, ZPR1, CALM3, TIAM1, RARS1, TEX30, EDARADD, IL13RA1, NAA20, ARHGAP19, FKBP11, MTFR2, FKBP3, THOC7, MLPH, F8A3, THOC3, TPX2, SGO2,
MRTO4, LBR, MZT1, DEPDC1, IFI30, CDK17, EHHADH, CA12, HASPIN, FAM167A, HTR7, CAPNS1, PAICS, NMD3, RPS27L, DIMT1, NRBP1, LRRC71, PGM2, PBDC1, MELK, CAMK4, FCHSD1, SYTL4, HSBP1
